Organism: Homo sapiens
Source: Harmonizome dataset Tahoe Therapeutics Tahoe 100M Perturbation Atlas
Set type: drug perturbation
Association: gene-drug perturbation associations by differential expression of gene following drug perturbation
Measurement: gene expression by RNA-seq

Increased expression (100):
SMAD3, FNDC3B, TGM2, ARHGAP26, FTH1, TNIP1, PFKFB3, RAD51B, VEGFA, HSPA8, APLP2, NDRG1, EEF1A1, MYH9, ERRFI1, RPS2, HSP90AB1, RPS6, FLNA, HSP90AA1, DOCK5, HIVEP2, IFI27, EGR1, AGRN,
HSPG2, PTPN14, GBE1, MAP4K4, TPM3, HNRNPA1, CMIP, PPARD, SLCO4A1, NFE2L1, TOP2A, FOSL2, FAM107B, TNFAIP2, RPS12, SERPINA1, DUSP5, GPRC5A, MCL1, EPAS1, RPL4, DCBLD2, PGAM4, PKM, TAPBP,
AXL, ZMIZ1, APOL1, NAV2, TMEM51, OAS3, HUWE1, TNFAIP3, GRB10, ANO6, GAPDH, ECE1, TUBA1B, RPS17, LAMA5, ANKRD11, CENPF, PHLDA1, MKI67, KIAA1217, SRRM2, SLC2A1, PLAT, BCL9L, NPM1,
FOSL1, EEF2, THSD4, CCNL1, DUOX2, CFB, LCN2, NCOR2, CD74, TNFRSF6B, SDK1, SHB, IMMP2L, SAMD4A, BABAM2, NOTCH2, ZSWIM6, PCBP2, EEF1G, HPCAL1, SEPTIN9, NFKBIZ, MKNK2, ZNF395, ADAM28

Decreased expression (100):
ERO1A, TMSB10, SYNE2, ITGB1, PTMA, MT1X, INPP4B, MT2A, NPEPPS, LMO7, MMP7, HSP90B1, PGK1, TMSB4X, CD55, LAMB3, CD2AP, HSPA5, WSB1, SPAG9, EIF1, TANC2, FUT8, CP, ARHGAP5,
SEMA3A, STRN3, GFPT1, AHNAK, EHBP1, PTPN12, SCD, SMURF1, RBPJ, HLA-B, WIPF2, AHNAK2, KDM5B, JMJD1C, ATP1B1, RAB1A, CXCL8, ACTG1, RASAL2, RAB7A, ERBIN, PICALM, FTL, TSC22D2, CANX,
PATJ, ANXA2, RBM39, UBE2H, TPT1, APP, KMT2C, ITPRID2, TBL1XR1, ALCAM, MCU, ARL6IP1, OGA, NT5C2, KDM3A, DST, HNRNPU, ADAM9, NFAT5, PARD3, S100A6, GSK3B, DSG2, SLC25A36, GNB1,
TRIO, B2M, F3, MAP4K3, MINDY2, SEC31A, MEF2A, PTTG1IP, TMEM123, LMAN1, FBXO11, TPM4, RRBP1, ABI1, RAPGEF2, ASH1L, IGF2BP2, AFF4, BICC1, SPDYA, FRMD5, BZW1, AKAP9, HIF1A, TJP1

Gene set: Epirubicin (hydrochloride)_CFPAC-1
Epirubicin (hydrochloride) perturbation in CFPAC-1 cell line (Tahoe Therapeutics)
